Selinexor _SW48
Homo sapiens, Harmonizome dataset Tahoe Therapeutics Tahoe 100M Perturbation Atlas

Selinexor perturbation in SW48 cell line (Tahoe Therapeutics)

Set type: drug perturbation
Association: gene-drug perturbation associations by differential expression of gene following drug perturbation
Measurement: gene expression by RNA-seq

Increased expression (100):
NDRG1, BIRC3, HILPDA, PLAUR, ITPKC, SAMD4A, DDIT4, UPP1, FGD4, GPCPD1, SQSTM1, RYBP, PCCA, SDC4, ITGB1, GBE1, MYO5B, GPC5, NR4A3, MYO1B, XPO1, PCLO, NR4A2, EFNA5, HIVEP2,
EZR, TNFRSF10B, NFKBIA, TPD52L1, NFKB1, NUP50, CD47, FOS, EPHA2, YOD1, TUFT1, PTPN3, CAMK1D, FOSB, EPB41L2, SH3PXD2A, CCNG2, MACROD2, DMXL1, PDE10A, ABTB2, VEGFA, SERPINE1, KIAA1671, RASAL2,
PRKAG2, TANC2, MNT, ATP1A4, SLC43A2, H1-10, CELSR1, HERPUD1, FOSL1, SLC7A5, REL, HSPA4L, DOCK6, MYO10, HSPH1, INTS6, SH3RF1, IGF2, SPATS2L, ATN1, PREPL, EPHB2, OGT, SREBF2, INSIG1,
ATF3, DGKH, ARHGAP26, CHST3, TNFRSF10D, SIRT1, SLC25A21, LYST, ARRDC4, GALNT10, TLE4, FN1, TIMP2, ANO10, SCARB1, NXN, MEF2D, APLP2, DIPK2A, PTP4A1, MAP3K9, NEDD4L, PACSIN2, ADM, SEMA3B

Decreased expression (100):
- CD55 (CD55 molecule (Cromer blood group))
- EGFR (epidermal growth factor receptor)
- LMO7 (LIM domain 7)
- CD36 (CD36 molecule (CD36 blood group))
- RPS6 (ribosomal protein S6)
- OXR1 (oxidation resistance 1)
- NAALADL2 (N-acetylated alpha-linked acidic dipeptidase like 2)
- TMSB10 (thymosin beta 10)
- GOLGA4 (golgin A4)
- RAB10 (RAB10, member RAS oncogene family)
- NCEH1 (neutral cholesterol ester hydrolase 1)
- ITPRID2 (ITPR interacting domain containing 2)
- RPL11 (ribosomal protein L11)
- AREG (amphiregulin)
- RPS24 (ribosomal protein S24)
- LOC102724023 (glutamine amidotransferase class 1 domain containing 3B)
- RAD51B (RAD51 paralog B)
- RPL23 (ribosomal protein L23)
- RPL26 (ribosomal protein L26)
- RBM25 (RNA binding motif protein 25)
- HDAC2 (histone deacetylase 2)
- TOP1 (DNA topoisomerase I)
- RPLP1 (ribosomal protein lateral stalk subunit P1)
- RPS19 (ribosomal protein S19)
- LAMB3 (laminin subunit beta 3)
- ATXN1 (ataxin 1)
- RCOR1 (REST corepressor 1)
- SERPINB1 (serpin family B member 1)
- PRRC2C (proline rich coiled-coil 2C)
- RPL12 (ribosomal protein L12)
- EGR1 (early growth response 1)
- MTAP (methylthioadenosine phosphorylase)
- RPS3 (ribosomal protein S3)
- DSPP (dentin sialophosphoprotein)
- EIF1 (eukaryotic translation initiation factor 1)
- DOCK5 (dedicator of cytokinesis 5)
- MARK3 (microtubule affinity regulating kinase 3)
- RPS4X (ribosomal protein S4 X-linked)
- HSP90AB1 (heat shock protein 90 alpha family class B member 1)
- RPL5 (ribosomal protein L5)
- RPL34 (ribosomal protein L34)
- ZFP36L1 (ZFP36 like 1 zinc finger CCCH-type)
- RPLP0 (ribosomal protein lateral stalk subunit P0)
- TAF1D (TATA-box binding protein associated factor, RNA polymerase I subunit D)
- HSPD1 (heat shock protein family D (Hsp60) member 1)
- RPS8 (ribosomal protein S8)
- SCFD1 (sec1 family domain containing 1)
- ITGA2 (integrin subunit alpha 2)
- RPL35A (ribosomal protein L35a)
- SERINC5 (serine incorporator 5)
- SLCO1B3 (solute carrier organic anion transporter family member 1B3)
- YAP1 (Yes1 associated transcriptional regulator)
- TPT1 (tumor protein, translationally-controlled 1)
- GAPDH (glyceraldehyde-3-phosphate dehydrogenase)
- CTDSPL (CTD small phosphatase like)
- PABPC1 (poly(A) binding protein cytoplasmic 1)
- EVA1C (eva-1 homolog C)
- RPL18 (ribosomal protein L18)
- NEMF (nuclear export mediator factor)
- RPL32 (ribosomal protein L32)
- RPL9 (ribosomal protein L9)
- MBNL1 (muscleblind like splicing regulator 1)
- HPGD (15-hydroxyprostaglandin dehydrogenase)
- NCOR1 (nuclear receptor corepressor 1)
- USP34 (ubiquitin specific peptidase 34)
- MGAT5 (alpha-1,6-mannosylglycoprotein 6-beta-N-acetylglucosaminyltransferase)
- RPLP2 (ribosomal protein lateral stalk subunit P2)
- PDLIM5 (PDZ and LIM domain 5)
- SPATA13 (spermatogenesis associated 13)
- ARHGAP32 (Rho GTPase activating protein 32)
- LRP8 (LDL receptor related protein 8)
- NTSR1 (neurotensin receptor 1)
- MTHFD1L (methylenetetrahydrofolate dehydrogenase (NADP+ dependent) 1 like)
- EHBP1 (EH domain binding protein 1)
- JMJD1C (jumonji domain containing 1C)
- RPS13 (ribosomal protein S13)
- MKLN1 (muskelin 1)
- PHF14 (PHD finger protein 14)
- SLC12A2 (solute carrier family 12 member 2)
- PATJ (PATJ crumbs cell polarity complex component)
- CLTC (clathrin heavy chain)
- RUNX2 (RUNX family transcription factor 2)
- LAMA4 (laminin subunit alpha 4)
- KIF5B (kinesin family member 5B)
- HMGA2 (high mobility group AT-hook 2)
- RALGPS2 (Ral GEF with PH domain and SH3 binding motif 2)
- CSNK1A1 (casein kinase 1 alpha 1)
- AKAP9 (A-kinase anchoring protein 9)
- FAM3C (FAM3 metabolism regulating signaling molecule C)
- PRKDC (protein kinase, DNA-activated, catalytic subunit)
- RPL36A (ribosomal protein L36a)
- PPFIA1 (PPFI scaffold protein A1)
- FLOT1 (flotillin 1)
- CUX1 (cut like homeobox 1)
- EIF4G3 (eukaryotic translation initiation factor 4 gamma 3)
- ARHGAP42 (Rho GTPase activating protein 42)
- ZNRF3 (zinc and ring finger 3)
- ITFG1 (integrin alpha FG-GAP repeat containing 1)
- MACF1 (microtubule actin crosslinking factor 1)
- SMAD3 (SMAD family member 3)
